Gene set: iopamidol
Species: Homo sapiens
Database: Harmonizome dataset LINCS L1000 CMAP Chemical Perturbation Consensus Signatures
Set type: small molecule perturbation
Association: gene-small molecule associations by differential expression of gene following small molecule perturbation
Measurement: gene expression by L1000 assay

Increased expression (3):
SYNGR3, UBQLN2, BMP15

Decreased expression (5):
SGCB, CDC25B, ZDHHC6, KLHDC2, LXN
